CPC014 A375 6H-BRD-K68174511-10.0
Homo sapiens, Enrichr library LINCS L1000 Chem Pert

Set type: genes differentially expressed after treatment with a drug or compound
Resource: https://clue.io/

Up-regulated or higher (123):
ACTG1, ADCYAP1, ALG12, AMACR, ANKMY1, ARF6, ARHGAP28, ARHGAP33, ARHGEF15, ARID1A, ART1, ASIC2, ATF2, ATF4, ATP2C1, ATXN10, AXL, B4GALT1, B4GALT4, B9D2, BACE1, BAHCC1, BAIAP2, BCL10, BHLHE40,
C11orf71, CACNG5, CALD1, CASC3, CASP10, CCDC33, CCDC40, CCDC59, CCR9, CDC20, CENPF, CEP164, CEP85, CGGBP1, CHRNG, CHST2, CLDN15, CLDN7, COBL, CPNE6, CSHL1, CSTF2T, CTNND2, CTSL, CYP4A11,
DACH1, DHRS7, DHTKD1, DNAH3, DNAJB12, DUS1L, EDA, EDEM2, EDNRB, EEF1E1, EHD2, EI24, EIF1AX, ELAC2, ELK1, EPB41L2, ERAP1, FBXO11, FBXO9, FGF6, FZD1, FZR1, GARRE1, GLUL, GOLGB1,
GPC1, GPR107, GRIN2A, GSDME, GTF2H2B, GTPBP1, GUF1, GZMA, HCRT, HFE, HGD, HIPK3, HSD17B11, HSF1, HTRA1, HTRA2, HTT, KRT10, LILRB3, LTBP4, MAMLD1, NOTCH1, NR0B1, NR0B2, PLPBP,
POU5F1P4, PPFIBP2, PPIL2, PPP1R17, PRG4, PSMA7, PSMB1, PTK2B, PWP1, RAD50, RBM6, REG1CP, RHO, RHOV, SHB, SYK, TAF1A, TAOK2, TLCD3A, URI1, UTP25, VAV3, YWHAQ

Down-regulated or lower (142):
CPOX, ARSJ, ZNHIT2, NPAS2, HFE, ANKRD12, ADCK2, LMF2, TIMM9, GATA2, FKBP14, TAPBPL, CCNF, NIBAN1, APOA1, ASF1A, BTD, CALY, ABCG1, ZSCAN2, CCR4, FASTKD1, PPP2R5D, ZNF586, DPY19L2P2,
ASS1, GTPBP10, HK3, SMC4, TIMM22, AOAH, ELSPBP1, TMEM161A, PSG3, ARHGEF2, CPSF7, AACS, FAM86B1, AHCYL2, BABAM2, DNAJB6, CILP, GOSR2, IGHM, CANT1, PDLIM1, CMA1, DHRS2, GTF2E1, ACOX1,
KNOP1, INO80B, HSPG2, ACYP2, ATP5MJ, IQGAP1, AKAP13, HSPH1, VCAN, ZNHIT6, ANO10, PPID, DHX38, CD320, CRB1, ZSWIM1, CLUL1, TBC1D1, NEU2, CNOT4, EED, ABCA1, ITPR1, CHEK2, FAHD2A,
CALR, OLFML2B, KERA, ZNF79, IDUA, AFF1, CREBBP, APLNR, IGF2R, TMEM258, COPB2, FLAD1, HAO1, HAP1, ABCC8, CD81, CMTM6, FSCN3, IGFBP1, COX7C, IL12A, GNG12, CGRRF1, ZXDC, ZWILCH,
BIRC3, GPR85, TAF6, CUL3, CPNE6, CYP1A1, DNPH1, CCDC30, ELAVL4, TPD52L2, SERPINA6, ST3GAL5, IDS, MACF1, LINC01565, ZNF783, ITGA4, PRAMEF11, EP300, CCL18, BGN, PPP1R12B, MPP3, ACTL7A, EVA1B,
RALGDS, LDHC, LAMA3, COPS8, FTCD, HUNK, DMC1, MELK, CXCR3, NUBP2, CPA2, TOR1A, BCAR3, CST5, ABCC6, ZSCAN18, IL16
